Organism: Homo sapiens
Source: Harmonizome dataset LINCS L1000 CMAP Signatures of Differentially Expressed Genes for Small Molecules
Set type: small molecule perturbation
Association: gene-small molecule associations by differential expression of gene following small molecule perturbation
Measurement: gene expression by L1000 assay

Increased expression (20):
- DLK1 (delta like non-canonical Notch ligand 1)
- AMIGO2 (adhesion molecule with Ig like domain 2)
- INSIG1 (insulin induced gene 1)
- VEGFA (vascular endothelial growth factor A)
- ADAMTS1 (ADAM metallopeptidase with thrombospondin type 1 motif 1)
- BNIP3 (BCL2 interacting protein 3)
- HLA-DQA1 (major histocompatibility complex, class II, DQ alpha 1)
- HMGCR (3-hydroxy-3-methylglutaryl-CoA reductase)
- NUPR1 (nuclear protein 1, transcriptional regulator)
- JCHAIN (joining chain of multimeric IgA and IgM)
- GLS (glutaminase)
- DUSP1 (dual specificity phosphatase 1)
- CLGN (calmegin)
- GSTM3 (glutathione S-transferase mu 3)
- KDM3A (lysine demethylase 3A)
- GRAMD2B (GRAM domain containing 2B)
- 1060P11.3
- TBX3 (T-box transcription factor 3)
- AKR1B1 (aldo-keto reductase family 1 member B)
- SLC25A14 (solute carrier family 25 member 14)

Decreased expression (6):
ID4, CD93, PLK1, FOLR1, IL6ST, TSKU

Set: BRD-K36198571_-666_MCF7_6.0_h_10.0_um
